Organism: Mus musculus
Source: Enrichr library HDSigDB Mouse 2021
Set type: gene signatures collected for Huntington's disease research
Resource: https://www.hdinhd.org/

Genes (248):
Abcc12, Abi3bp, Acss1, Adam1a, Adamts3, Aff1, Afg2b, Ajap1, Aldh2, Aldoc, Alpk2, Als2, Ank2, Ankrd33b, Anks1b, Apod, Ar, Arhgap26, Arhgap31, Arhgap32, Arhgef33, Arrdc2, Atp10a, Atp2c1, Atp8a1,
Atxn2, B3galt1, B3galt6, B3gnt5, Bace1, Bcat1, Bean1, Bid, Bri3bp, Cables1, Calb1, Camk4, Cd99l2, Cdc20, Cdkn1b, Cebpd, Cenpb, Cep162, Cep72, Chic1, Chml, Ciart, Cisd2, Cit, Clmn,
Cmya5, Coro6, Cpne8, Creg1, Cripto, Crlf2, Ctxn3, Cys1, Cyth3, Daglb, Dbndd2, Dctd, Dctn4, Diaph2, Dmp1, Dph5, Dynll1, Ebf2, Eif5a2, Elmo2, Eps8l1, Etnppl, Eva1a, F3, Fam107a,
Fam107b, Fam241a, Fam81a, Far2, Fgf11, Fmo2, Foxo3, Fscn1, Fundc2, Galc, Garnl3, Ggct, Gnal, Gng4, Gpr176, Gria3, Grik1, Grip1, H2ac19, Haus2, Hebp2, Hes3, Hfe, Homer3, Hspa1b,
Hunk, Icmt, Igfbp6, Il15, Il1rap, Ivd, Jmjd7, Kalrn, Kcng4, Kcnma1, Kdm5b, Kif5b, Klhl42, Krt25, Lgr5, Lhfpl3, Lman1, Lpgat1, Ltbp2, Ly86, Map7d2, Marchf4, Mcm6, Mcm8, Mertk,
Mgat5, Mpzl2, Mrpl9, Mtx3, Mxra7, Mycl, Myo7a, Nectin4, Nefh, Neu2, Neurod6, Nexn, Nfkbia, Ninl, Nipsnap2, Nlk, Norad, Nrip2, Nrip3, Nrk, Nudt16, Ogfrl1, Olfm4, Opn3, P2rx7,
Pak3, Paqr7, Pbp2, Pcdhb18, Pcdhb19, Pde1c, Pde5a, Pdia3, Pex13, Pgr, Phactr2, Pla2g4b, Plaat1, Plcxd2, Plekhd1, Plxdc1, Ppargc1a, Ppcdc, Ppip5k1, Ppm1e, Ppp1r2, Prkab2, Procr, Prr5, Prrt4,
Psd2, Ptchd4, Pthlh, Ptpn2, Rabif, Rassf2, Ret, Rgs7bp, Rgs8, Riok1, Riok2, Rnf157, Rnf39, Ro60, Rora, Rpl17, Rsph10b, Samd12, Sass6, Scn2b, Scn4b, Sema7a, Serinc3, Shank2, Shisa4,
Shisa6, Shisa9, Shroom3, Slc12a8, Slc1a2, Slc22a15, Slc35a5, Slc5a1, Slco4a1, Slx1b, Smco3, Smim10l1, Snrnp200, Snx5, Spon1, Srd5a3, Stard4, Steap2, Stil, Sub1, Sugct, Sycp1, Synpo2, Syt4, Tex261,
Th, Them4, Thyn1, Tia1, Tjp2, Tmem204, Tmem243, Tmem25, Tmem255a, Tmem47, Tnni1, Trabd2b, Trim9, Tspan11, Ttc39b, Txnl4a, Ubash3b, Ubc, Uhmk1, Vipr2, Wwox, Zbtb16, Zdhhc14

Gene list: Genes Down-Regulated In Expression In Cerebellum Of 24 Mon Ataxin-2 KO Spinocerebellar Ataxia 2 Mice GSE55177
Study: GSE55177
